# Dorzolamide (hydrochloride)_A-172

Organism: Homo sapiens
Source: Harmonizome dataset Tahoe Therapeutics Tahoe 100M Perturbation Atlas
Set type: drug perturbation
Association: gene-drug perturbation associations by differential expression of gene following drug perturbation
Measurement: gene expression by RNA-seq

Dorzolamide (hydrochloride) perturbation in A-172 cell line (Tahoe Therapeutics)

Increased expression (100):
UBC, KCNMA1, HSP90AB1, COL3A1, AKAP12, DCBLD2, PTMA, OGA, SPTBN1, HSPA5, ABCA1, HSP90B1, SQSTM1, NAV2, NAP1L1, NFE2L1, SCD, IQGAP1, ARL6IP1, FLNB, MT2A, AHNAK, AKT3, TPM3, TMSB4X,
FBN1, BNIP3L, COL5A2, SBF2, COL1A2, CALR, MYH9, KLF7, SOX9, CANX, DPYSL3, APP, SERPINE2, GOLGA4, EGLN1, MXI1, FTH1, HMGB2, PRRC2C, ENO1, CTNNA1, EEF2, RPS27A, ETS1, RHOBTB3,
TNIP1, ZNF292, FBXL7, TOP2A, YWHAG, STC1, RAI1, P4HA1, EIF1, SET, NPM1, B2M, RPS3, VIM, AP2B1, MATR3, CALM2, WDFY1, RBM25, NFIX, GARS1, ITGB1, TLN1, RPL4, PPFIBP1,
ANKRD36, GLS2, DENND5A, SLC6A6, RACK1, CD99, ATP13A3, HIVEP2, RPL26, HNRNPDL, RRBP1, SUCO, FNDC3B, PDIA4, PLAUR, HUWE1, OPTN, KDM3A, PSD3, SLC25A37, TGFBR1, AFDN, EZR, SRRM2, SKP1

Decreased expression (100):
- GAPDH (glyceraldehyde-3-phosphate dehydrogenase)
- SPARC (secreted protein acidic and cysteine rich)
- PODXL (podocalyxin like)
- IGFBP3 (insulin like growth factor binding protein 3)
- S100A10 (S100 calcium binding protein A10)
- ADAMTS6 (ADAM metallopeptidase with thrombospondin type 1 motif 6)
- PLAT (plasminogen activator, tissue type)
- NDRG1 (N-myc downstream regulated 1)
- ZC3HAV1 (zinc finger CCCH-type containing, antiviral 1)
- CDH13 (cadherin 13)
- NAV1 (neuron navigator 1)
- FN1 (fibronectin 1)
- IFIT2 (interferon induced protein with tetratricopeptide repeats 2)
- MAP1B (microtubule associated protein 1B)
- KCNQ5 (potassium voltage-gated channel subfamily Q member 5)
- DIRAS3 (DIRAS family GTPase 3)
- POTEF (POTE ankyrin domain family member F)
- IFIT3 (interferon induced protein with tetratricopeptide repeats 3)
- COL5A1 (collagen type V alpha 1 chain)
- HLA-B (major histocompatibility complex, class I, B)
- SLC39A11 (solute carrier family 39 member 11)
- CUX1 (cut like homeobox 1)
- ABL2 (ABL proto-oncogene 2, non-receptor tyrosine kinase)
- TIMP2 (TIMP metallopeptidase inhibitor 2)
- DGKG (diacylglycerol kinase gamma)
- CACNA2D3 (calcium voltage-gated channel auxiliary subunit alpha2delta 3)
- EFNA5 (ephrin A5)
- EGFR (epidermal growth factor receptor)
- RIGI (RNA sensor RIG-I)
- ABI3BP (ABI family member 3 binding protein)
- SAMD9 (sterile alpha motif domain containing 9)
- PRSS23 (serine protease 23)
- SUCNR1 (succinate receptor 1)
- RPS6KA2 (ribosomal protein S6 kinase A2)
- ITGA3 (integrin subunit alpha 3)
- RSAD2 (radical S-adenosyl methionine domain containing 2)
- CAVIN1 (caveolae associated protein 1)
- SORBS2 (sorbin and SH3 domain containing 2)
- MX2 (MX dynamin like GTPase 2)
- IFITM1 (interferon induced transmembrane protein 1)
- MAP4K4 (mitogen-activated protein kinase kinase kinase kinase 4)
- S100A11 (S100 calcium binding protein A11)
- RABGEF1 (RAB guanine nucleotide exchange factor 1)
- CSTB (cystatin B)
- RPL35A (ribosomal protein L35a)
- GLIS3 (GLIS family zinc finger 3)
- VCL (vinculin)
- DKK1 (dickkopf Wnt signaling pathway inhibitor 1)
- ACTG1 (actin gamma 1)
- ISG15 (ISG15 ubiquitin like modifier)
- TENM3 (teneurin transmembrane protein 3)
- FLT1 (fms related receptor tyrosine kinase 1)
- CD81 (CD81 molecule)
- KRT81 (keratin 81)
- HSPB1 (heat shock protein family B (small) member 1)
- RPS23 (ribosomal protein S23)
- BMPR2 (bone morphogenetic protein receptor type 2)
- DCLK2 (doublecortin like kinase 2)
- RPS15 (ribosomal protein S15)
- PPIB (peptidylprolyl isomerase B)
- YWHAB (tyrosine 3-monooxygenase/tryptophan 5-monooxygenase activation protein beta)
- TPT1 (tumor protein, translationally-controlled 1)
- PLXNA2 (plexin A2)
- BPTF (bromodomain PHD finger transcription factor)
- CYTH3 (cytohesin 3)
- HLA-C (major histocompatibility complex, class I, C)
- IL7R (interleukin 7 receptor)
- ALCAM (activated leukocyte cell adhesion molecule)
- CTSD (cathepsin D)
- SH3KBP1 (SH3 domain containing kinase binding protein 1)
- HERC4 (HECT and RLD domain containing E3 ubiquitin protein ligase 4)
- RNF213 (ring finger protein 213)
- LRRC17 (leucine rich repeat containing 17)
- OASL (2'-5'-oligoadenylate synthetase like)
- BSG (basigin (Ok blood group))
- RPS6KC1 (ribosomal protein S6 kinase C1)
- VTI1A (vesicle transport through interaction with t-SNAREs 1A)
- PTPN14 (protein tyrosine phosphatase non-receptor type 14)
- INTS6 (integrator complex subunit 6)
- PDE4D (phosphodiesterase 4D)
- PPDPF (pancreatic progenitor cell differentiation and proliferation factor)
- UBE2H (ubiquitin conjugating enzyme E2 H)
- MEIS2 (Meis homeobox 2)
- TPM4 (tropomyosin 4)
- EGR1 (early growth response 1)
- EXT1 (exostosin glycosyltransferase 1)
- WARS1 (tryptophanyl-tRNA synthetase 1)
- IMMP2L (inner mitochondrial membrane peptidase subunit 2)
- FBXO11 (F-box protein 11)
- IPO9 (importin 9)
- SEMA5A (semaphorin 5A)
- IFIT1 (interferon induced protein with tetratricopeptide repeats 1)
- CRK (CRK proto-oncogene, adaptor protein)
- KIAA1549L (KIAA1549 like)
- RPL38 (ribosomal protein L38)
- HS3ST3A1 (heparan sulfate-glucosamine 3-sulfotransferase 3A1)
- GNB1 (G protein subunit beta 1)
- IFIH1 (interferon induced with helicase C domain 1)
- DEK (DEK proto-oncogene)
- IFI27 (interferon alpha inducible protein 27)
